Organism: Homo sapiens
Source: Harmonizome dataset LINCS L1000 CMAP Signatures of Differentially Expressed Genes for Small Molecules
Set type: small molecule perturbation
Association: gene-small molecule associations by differential expression of gene following small molecule perturbation
Measurement: gene expression by L1000 assay

Increased expression (15):
LAMP2, FHL1, MEF2C, HBP1, GJA1, VNN1, YPEL5, GPRC5B, PDCD4, CD200, OPN3, LOX, CX3CL1, VCAN, COL18A1

Decreased expression (19):
1060P11.3 ANK2 CCNE2 CTPS1 CXCL13 CYP1B1 DKK1 GATA3 HBEGF HOXA10 IGKV4-1 IGL KRT13 MAL NEFL PARP2 PCP4 SNAP25 SPP1

Set: BRD-A18328003_GDC-0980_MDAMB231_24_h_0.37_um
